# BC-31-JL64_1uM

Organism: Homo sapiens
Source: Harmonizome dataset NIBR DRUG-seq U2OS MoA Box Gene Expression Profiles
Set type: drug perturbation
Association: gene-drug perturbation associations by differential expression of gene following drug perturbation
Measurement: gene expression by RNA-seq

Dose=1uM, Deferiprone (Novartis, 2972)

Increased expression (2):
- RPLP2 (ribosomal protein lateral stalk subunit P2)
- MYL6 (myosin light chain 6)

Link: https://pubchem.ncbi.nlm.nih.gov/compound/2972
